LJP006 A549 24H-selumetinib-0.12
Homo sapiens, Enrichr library LINCS L1000 Chem Pert

Set type: genes differentially expressed after treatment with a drug or compound
Resource: https://clue.io/

Up-regulated or higher (35):
HSPG2, MFAP5, COL5A1, MAOA, EMX2, LOXL1, RASGRP1, FBN1, CYP1B1, PLXNB1, IFI27, VNN1, IGFBP7, GLUL, COMP, HEG1, ACSL1, PALLD, PDLIM5, IGFBP5, CARMIL1, CCN2, LAMB1, CYFIP2, SERPINE1,
SPARC, TIMP3, COL11A1, CDH1, KCNJ2, SPTAN1, HOXA5, JUP, NEAT1, AOPEP

Down-regulated or lower (44):
TIAM1, DUSP5, DUSP4, SPRY4, TRAPPC3, LYZ, ITM2A, MMP9, CXCL13, ID1, SPR, ADORA2B, SLC4A4, FOSL1, NIBAN1, HSPA8, PHLDA2, HOMER1, MDK, NR4A2, CAST, TM4SF1, UGDH, AQP3, PCSK1,
RGS2, DUSP6, H4C3, UBE2S, MLPH, GRIA2, RGS1, PHLDA1, IER3, SERPINE2, CALML5, INSM1, DBF4, TFRC, TSPAN8, DLK1, SOX9, DHRS2, PBX3
